Organism: Rattus norvegicus
Source: Enrichr library TG GATES 2020
Set type: genes differentially expressed in rat or human cells and tissues after a compound
Resource: https://toxico.nibiohn.go.jp/english/

Genes (69):
Abcb1a, Abhd3, Acox2, Acsm2, Acy3, Akr1b15, Alas1, Aldh1a7, AMD2, Aox1, Asrgl1, Cdkl4, Cdkn1a, Cers6, Cndp1, Cndp2, Crem, Cyp26b1, Eif3a, Eri2, Exosc3, Fam13a, Fasn, Gadd45b, Gpd1l,
Inmt, Irx1, Lmnb1, LOC100910424, LOC102550606, Lrrn4, Lyz2, Mal2, Mef2c, Meox2, Mmgt1, Mocos, Mpg, Mtss1, Mup4l1, Mybl1, Nceh1, Nek1, Obp3, Pex11a, Pggt1b, Pkdcc, Plekhb1, Ramac, Rell1,
Scnn1a, Sephs2, Slc13a2, Slc22a23, Slc6a9, Slc7a7, Slpi, Stac3, Sybu, Tcp11l2, Tex2, Tom1l2, Tp53inp1, Ugt2b1, Vav2, Vegfb, Wdr75, Wls, Zc3h13

Set: 9hr hydroxyzine
